LJP006 HT29 24H-PHA-793887-10
Homo sapiens, Enrichr library LINCS L1000 Chem Pert

Set type: genes differentially expressed after treatment with a drug or compound
Resource: https://clue.io/

Up-regulated or higher (141):
- ACKR3 (atypical chemokine receptor 3)
- ACTN1 (actinin alpha 1)
- ADIRF (adipogenesis regulatory factor)
- AKAP12 (A-kinase anchoring protein 12)
- ALB (albumin)
- ALDH1A3 (aldehyde dehydrogenase 1 family member A3)
- ALDOB (aldolase, fructose-bisphosphate B)
- ANKRD10 (ankyrin repeat domain 10)
- ANKRD12 (ankyrin repeat domain 12)
- APOB (apolipoprotein B)
- AREG (amphiregulin)
- ARPP19 (cAMP regulated phosphoprotein 19)
- ATF3 (activating transcription factor 3)
- ATP6V1D (ATPase H+ transporting V1 subunit D)
- BAG3 (BAG cochaperone 3)
- BMP7 (bone morphogenetic protein 7)
- BTG3 (BTG anti-proliferation factor 3)
- CAP2 (cyclase associated actin cytoskeleton regulatory protein 2)
- CAV2 (caveolin 2)
- CCL20 (C-C motif chemokine ligand 20)
- CCN1 (cellular communication network factor 1)
- CCNB1IP1 (cyclin B1 interacting protein 1)
- CD44 (CD44 molecule (IN blood group))
- CD9 (CD9 molecule)
- CDK5R1 (cyclin dependent kinase 5 regulatory subunit 1)
- CELF2 (CUGBP Elav-like family member 2)
- CES1 (carboxylesterase 1)
- CFD (complement factor D)
- CHMP1B (charged multivesicular body protein 1B)
- CHST15 (carbohydrate sulfotransferase 15)
- CLDN1 (claudin 1)
- COLEC12 (collectin subfamily member 12)
- CTSB (cathepsin B)
- CTSL (cathepsin L)
- CTTN (cortactin)
- CXADR (CXADR cell adhesion molecule)
- CXCL8 (C-X-C motif chemokine ligand 8)
- CYP1B1 (cytochrome P450 family 1 subfamily B member 1)
- CYTH1 (cytohesin 1)
- DNAJC6 (DnaJ heat shock protein family (Hsp40) member C6)
- DST (dystonin)
- DUSP10 (dual specificity phosphatase 10)
- EGR1 (early growth response 1)
- EMP1 (epithelial membrane protein 1)
- EMP3 (epithelial membrane protein 3 (MAM blood group))
- EPM2AIP1 (EPM2A interacting protein 1)
- EZR (ezrin)
- F2RL1 (F2R like trypsin receptor 1)
- FASTKD5 (FASTK mitochondrial RNA regulator 5)
- FERMT2 (FERM domain containing kindlin 2)
- FGF13 (fibroblast growth factor 13)
- FHL1 (four and a half LIM domains 1)
- FN1 (fibronectin 1)
- FOLR1 (folate receptor alpha)
- FOS (Fos proto-oncogene, AP-1 transcription factor subunit)
- FOSL1 (FOS like 1, AP-1 transcription factor subunit)
- FOSL2 (FOS like 2, AP-1 transcription factor subunit)
- FOXJ3 (forkhead box J3)
- FUCA1 (alpha-L-fucosidase 1)
- GAB2 (GRB2 associated binding protein 2)
- GAD1 (glutamate decarboxylase 1)
- GADD45B (growth arrest and DNA damage inducible beta)
- GBP2 (guanylate binding protein 2)
- GDF15 (growth differentiation factor 15)
- GHR (growth hormone receptor)
- GLIPR1 (GLI pathogenesis related 1)
- GPX3 (glutathione peroxidase 3)
- GSN (gelsolin)
- H1-2 (H1.2 linker histone, cluster member)
- HBEGF (heparin binding EGF like growth factor)
- HHEX (hematopoietically expressed homeobox)
- HIRA (histone cell cycle regulator)
- HMOX1 (heme oxygenase 1)
- IDS (iduronate 2-sulfatase)
- IFI27 (interferon alpha inducible protein 27)
- IGFBP7 (insulin like growth factor binding protein 7)
- INPP1 (inositol polyphosphate-1-phosphatase)
- IRS2 (insulin receptor substrate 2)
- JAG1 (jagged canonical Notch ligand 1)
- JMJD1C (jumonji domain containing 1C)
- KLF10 (KLF transcription factor 10)
- KLF4 (KLF transcription factor 4)
- KLF9 (KLF transcription factor 9)
- KYNU (kynureninase)
- LAMC1 (laminin subunit gamma 1)
- LDLR (low density lipoprotein receptor)
- LEF1 (lymphoid enhancer binding factor 1)
- LGALS1 (galectin 1)
- MAFB (MAF bZIP transcription factor B)
- MAFF (MAF bZIP transcription factor F)
- MICB (MHC class I polypeptide-related sequence B)
- MIR22HG (MIR22 host gene)
- MME (membrane metalloendopeptidase)
- MOAP1 (modulator of apoptosis 1)
- MPPED2 (metallophosphoesterase domain containing 2)
- MT1E (metallothionein 1E)
- NCAM1 (neural cell adhesion molecule 1)
- ODC1 (ornithine decarboxylase 1)
- OSMR (oncostatin M receptor)
- OSR2 (odd-skipped related transciption factor 2)
- PAWR (pro-apoptotic WT1 regulator)
- PDE2A (phosphodiesterase 2A)
- PDE8B (phosphodiesterase 8B)
- PDK4 (pyruvate dehydrogenase kinase 4)
- PDLIM5 (PDZ and LIM domain 5)
- PER2 (period circadian regulator 2)
- PHLDA1 (pleckstrin homology like domain family A member 1)
- PHLDA2 (pleckstrin homology like domain family A member 2)
- PRNP (prion protein (Kanno blood group))
- RBP4 (retinol binding protein 4)
- RIOK3 (RIO kinase 3)
- RNF11 (ring finger protein 11)
- RNMT (RNA guanine-7 methyltransferase)
- RSL1D1 (ribosomal L1 domain containing 1)
- SAMD4A (sterile alpha motif domain containing 4A)
- SAT1 (spermidine/spermine N1-acetyltransferase 1)
- SCD5 (stearoyl-CoA desaturase 5)
- SDC3 (syndecan 3)
- SELENOP (selenoprotein P)
- SEMA3B (semaphorin 3B)
- SERPINF1 (serpin family F member 1)
- SMAD3 (SMAD family member 3)
- SNN (stannin)
- SOD2 (superoxide dismutase 2)
- SOX9 (SRY-box transcription factor 9)
- SPATA2L (spermatogenesis associated 2 like)
- SPEN (spen family transcriptional repressor)
- SPTLC2 (serine palmitoyltransferase long chain base subunit 2)
- STK17A (serine/threonine kinase 17a)
- STK17B (serine/threonine kinase 17b)
- STK26 (serine/threonine kinase 26)
- STX12 (syntaxin 12)
- TGFBI (transforming growth factor beta induced)
- TGFBR2 (transforming growth factor beta receptor 2)
- TMSB15A (thymosin beta 15A)
- TPP1 (tripeptidyl peptidase 1)
- TRIB2 (tribbles pseudokinase 2)
- TSPAN7 (tetraspanin 7)
- TUBB2A (tubulin beta 2A class IIa)
- UTP14A (UTP14A small subunit processome component)
- YWHAZ (tyrosine 3-monooxygenase/tryptophan 5-monooxygenase activation protein zeta)

Down-regulated or lower (103):
- ADGRG2 (adhesion G protein-coupled receptor G2)
- AKAP7 (A-kinase anchoring protein 7)
- ALOX5AP (arachidonate 5-lipoxygenase activating protein)
- AMIGO2 (adhesion molecule with Ig like domain 2)
- ANXA7 (annexin A7)
- ARHGDIA (Rho GDP dissociation inhibitor alpha)
- ARHGDIB (Rho GDP dissociation inhibitor beta)
- ATP8A1 (ATPase phospholipid transporting 8A1)
- AURKA (aurora kinase A)
- C2CD5 (C2 calcium dependent domain containing 5)
- CA12 (carbonic anhydrase 12)
- CALML3 (calmodulin like 3)
- CCNA2 (cyclin A2)
- CCNB2 (cyclin B2)
- CCNF (cyclin F)
- CD8A (CD8 subunit alpha)
- CDC20 (cell division cycle 20)
- CDC25A (cell division cycle 25A)
- CDC25B (cell division cycle 25B)
- CDK1 (cyclin dependent kinase 1)
- CEACAM1 (CEA cell adhesion molecule 1)
- CEACAM5 (CEA cell adhesion molecule 5)
- CEACAM7 (CEA cell adhesion molecule 7)
- CENPU (centromere protein U)
- CHEK2 (checkpoint kinase 2)
- CHI3L1 (chitinase 3 like 1)
- CMAHP (cytidine monophospho-N-acetylneuraminic acid hydroxylase, pseudogene)
- COL8A2 (collagen type VIII alpha 2 chain)
- CPOX (coproporphyrinogen oxidase)
- DLK1 (delta like non-canonical Notch ligand 1)
- DNAJC9 (DnaJ heat shock protein family (Hsp40) member C9)
- DPYSL2 (dihydropyrimidinase like 2)
- ELF5 (E74 like ETS transcription factor 5)
- ERBB2 (erb-b2 receptor tyrosine kinase 2)
- EZH2 (enhancer of zeste 2 polycomb repressive complex 2 subunit)
- FAR2 (fatty acyl-CoA reductase 2)
- FEN1 (flap structure-specific endonuclease 1)
- FERMT1 (FERM domain containing kindlin 1)
- FGFR2 (fibroblast growth factor receptor 2)
- FOXM1 (forkhead box M1)
- G3BP1 (G3BP stress granule assembly factor 1)
- GINS2 (GINS complex subunit 2)
- GTPBP8 (GTP binding protein 8)
- H2AX (H2A.X variant histone)
- H2AZ1 (H2A.Z variant histone 1)
- H4C3 (H4 clustered histone 3)
- HILPDA (hypoxia inducible lipid droplet associated)
- HMGB2 (high mobility group box 2)
- HPGD (15-hydroxyprostaglandin dehydrogenase)
- HSD17B2 (hydroxysteroid 17-beta dehydrogenase 2)
- IL1R2 (interleukin 1 receptor type 2)
- ITM2A (integral membrane protein 2A)
- IVNS1ABP (influenza virus NS1A binding protein)
- JCHAIN (joining chain of multimeric IgA and IgM)
- LIG1 (DNA ligase 1)
- LMNB1 (lamin B1)
- LSM6 (LSM6 homolog, U6 small nuclear RNA and mRNA degradation associated)
- LTF (lactotransferrin)
- MAD2L1 (mitotic arrest deficient 2 like 1)
- MAN1A1 (mannosidase alpha class 1A member 1)
- MCAM (melanoma cell adhesion molecule)
- MCM2 (minichromosome maintenance complex component 2)
- MCM3 (minichromosome maintenance complex component 3)
- MCM4 (minichromosome maintenance complex component 4)
- MCM5 (minichromosome maintenance complex component 5)
- MCM6 (minichromosome maintenance complex component 6)
- MELK (maternal embryonic leucine zipper kinase)
- MREG (melanoregulin)
- MSH2 (mutS homolog 2)
- MYB (MYB proto-oncogene, transcription factor)
- NECTIN3 (nectin cell adhesion molecule 3)
- NEK7 (NIMA related kinase 7)
- NIBAN1 (niban apoptosis regulator 1)
- PADI2 (peptidyl arginine deiminase 2)
- PCNA (proliferating cell nuclear antigen)
- PIP (prolactin induced protein)
- PIP5K1B (phosphatidylinositol-4-phosphate 5-kinase type 1 beta)
- PLK1 (polo like kinase 1)
- POLE2 (DNA polymerase epsilon 2, accessory subunit)
- PSMG1 (proteasome assembly chaperone 1)
- PTTG1 (PTTG1 regulator of sister chromatid separation, securin)
- RGS1 (regulator of G protein signaling 1)
- RRM2 (ribonucleotide reductase regulatory subunit M2)
- S100A8 (S100 calcium binding protein A8)
- SIRT3 (sirtuin 3)
- SKP2 (S-phase kinase associated protein 2)
- SLC29A1 (solute carrier family 29 member 1 (Augustine blood group))
- SMC4 (structural maintenance of chromosomes 4)
- SRSF7 (serine and arginine rich splicing factor 7)
- STEAP3 (STEAP3 metalloreductase)
- SUV39H1 (SUV39H1 histone lysine methyltransferase)
- TFRC (transferrin receptor)
- TMEM165 (transmembrane protein 165)
- TMEM97 (transmembrane protein 97)
- TOP2A (DNA topoisomerase II alpha)
- TOR1A (torsin family 1 member A)
- TP53 (tumor protein p53)
- TUBB (tubulin beta class I)
- TUBB4B (tubulin beta 4B class IVb)
- TYMS (thymidylate synthetase)
- UBE2C (ubiquitin conjugating enzyme E2 C)
- UGT2B17 (UDP glucuronosyltransferase family 2 member B17)
- UNG (uracil DNA glycosylase)
